Organism: Homo sapiens
Source: Harmonizome dataset Tahoe Therapeutics Tahoe 100M Perturbation Atlas
Set type: drug perturbation
Association: gene-drug perturbation associations by differential expression of gene following drug perturbation
Measurement: gene expression by RNA-seq

Increased expression (100):
- MYH9 (myosin heavy chain 9)
- VCL (vinculin)
- SOD2 (superoxide dismutase 2)
- TRIO (trio Rho guanine nucleotide exchange factor)
- IGFN1 (immunoglobulin like and fibronectin type III domain containing 1)
- DCBLD2 (discoidin, CUB and LCCL domain containing 2)
- OGA (O-GlcNAcase)
- ADM (adrenomedullin)
- COL6A3 (collagen type VI alpha 3 chain)
- VMP1 (vacuole membrane protein 1)
- ICAM1 (intercellular adhesion molecule 1)
- HDAC9 (histone deacetylase 9)
- MYOF (myoferlin)
- ABL2 (ABL proto-oncogene 2, non-receptor tyrosine kinase)
- USP9X (ubiquitin specific peptidase 9 X-linked)
- EEF1A1 (eukaryotic translation elongation factor 1 alpha 1)
- HSP90AA1 (heat shock protein 90 alpha family class A member 1)
- DUSP10 (dual specificity phosphatase 10)
- ITGB1 (integrin subunit beta 1)
- NPM1 (nucleophosmin 1)
- TPT1 (tumor protein, translationally-controlled 1)
- ZSWIM6 (zinc finger SWIM-type containing 6)
- SFRP1 (secreted frizzled related protein 1)
- SDC4 (syndecan 4)
- ANKRD1 (ankyrin repeat domain 1)
- SPTBN1 (spectrin beta, non-erythrocytic 1)
- CTSB (cathepsin B)
- STC1 (stanniocalcin 1)
- IGF2R (insulin like growth factor 2 receptor)
- SERINC1 (serine incorporator 1)
- IQCJ-SCHIP1 (IQCJ-SCHIP1 readthrough)
- FNIP1 (folliculin interacting protein 1)
- SFTPA2 (surfactant protein A2)
- HSPA8 (heat shock protein family A (Hsp70) member 8)
- LDHA (lactate dehydrogenase A)
- COL1A1 (collagen type I alpha 1 chain)
- ENO1 (enolase 1)
- FAM20C (FAM20C golgi associated secretory pathway kinase)
- LAMP2 (lysosome associated membrane protein 2)
- NEDD4L (NEDD4 like E3 ubiquitin protein ligase)
- CORO1C (coronin 1C)
- CD59 (CD59 molecule (CD59 blood group))
- SMAD3 (SMAD family member 3)
- TFPI (tissue factor pathway inhibitor)
- THBS2 (thrombospondin 2)
- HUWE1 (HECT, UBA and WWE domain containing E3 ubiquitin protein ligase 1)
- CALR (calreticulin)
- ANXA2 (annexin A2)
- CD164 (CD164 molecule)
- STAT1 (signal transducer and activator of transcription 1)
- INTS6 (integrator complex subunit 6)
- SPTAN1 (spectrin alpha, non-erythrocytic 1)
- TENT5A (terminal nucleotidyltransferase 5A)
- SMURF2 (SMAD specific E3 ubiquitin protein ligase 2)
- PCLO (piccolo presynaptic cytomatrix protein)
- ACTR3 (actin related protein 3)
- EPAS1 (endothelial PAS domain protein 1)
- TBC1D8 (TBC1 domain family member 8)
- ACTN1 (actinin alpha 1)
- UBC (ubiquitin C)
- ETS1 (ETS proto-oncogene 1, transcription factor)
- COL1A2 (collagen type I alpha 2 chain)
- BASP1 (brain abundant membrane attached signal protein 1)
- BICC1 (BicC family RNA binding protein 1)
- CTNND1 (catenin delta 1)
- PDLIM5 (PDZ and LIM domain 5)
- CREBRF (CREB3 regulatory factor)
- STAT3 (signal transducer and activator of transcription 3)
- CEP250 (centrosomal protein 250)
- PRKDC (protein kinase, DNA-activated, catalytic subunit)
- ATP2B1 (ATPase plasma membrane Ca2+ transporting 1)
- GLIPR1 (GLI pathogenesis related 1)
- RB1CC1 (RB1 inducible coiled-coil 1)
- SPSB1 (splA/ryanodine receptor domain and SOCS box containing 1)
- WFDC10B (WAP four-disulfide core domain 10B)
- ZNF608 (zinc finger protein 608)
- DSCAM (DS cell adhesion molecule)
- PPFIBP1 (PPFIB scaffold protein 1)
- YWHAG (tyrosine 3-monooxygenase/tryptophan 5-monooxygenase activation protein gamma)
- MAPK8 (mitogen-activated protein kinase 8)
- GALNT2 (polypeptide N-acetylgalactosaminyltransferase 2)
- HIF1A (hypoxia inducible factor 1 subunit alpha)
- TM4SF1 (transmembrane 4 L six family member 1)
- EPG5 (ectopic P-granules 5 autophagy tethering factor)
- CTSA (cathepsin A)
- LAMC1 (laminin subunit gamma 1)
- AGTPBP1 (ATP/GTP binding carboxypeptidase 1)
- SP100 (SP100 nuclear body protein)
- NR2F2 (nuclear receptor subfamily 2 group F member 2)
- HNRNPH1 (heterogeneous nuclear ribonucleoprotein H1)
- PJA2 (praja ring finger ubiquitin ligase 2)
- CALD1 (caldesmon 1)
- SFXN3 (sideroflexin 3)
- MLPH (melanophilin)
- HNRNPA1 (heterogeneous nuclear ribonucleoprotein A1)
- ARID5B (AT-rich interaction domain 5B)
- IDS (iduronate 2-sulfatase)
- SOX9 (SRY-box transcription factor 9)
- ERBIN (erbb2 interacting protein)
- CUL4B (cullin 4B)

Decreased expression (100):
- IGFBP3 (insulin like growth factor binding protein 3)
- VIM (vimentin)
- VEGFA (vascular endothelial growth factor A)
- NAMPT (nicotinamide phosphoribosyltransferase)
- PAPPA (pappalysin 1)
- P4HB (prolyl 4-hydroxylase subunit beta)
- NDRG1 (N-myc downstream regulated 1)
- CADM1 (cell adhesion molecule 1)
- UGCG (UDP-glucose ceramide glucosyltransferase)
- TANC2 (tetratricopeptide repeat, ankyrin repeat and coiled-coil containing 2)
- RPS6 (ribosomal protein S6)
- ABCA1 (ATP binding cassette subfamily A member 1)
- ZMYND8 (zinc finger MYND-type containing 8)
- RAI14 (retinoic acid induced 14)
- HSPA5 (heat shock protein family A (Hsp70) member 5)
- CASK (calcium/calmodulin dependent serine protein kinase)
- DLG1 (discs large MAGUK scaffold protein 1)
- AGAP1 (ArfGAP with GTPase domain, ankyrin repeat and PH domain 1)
- HSP90B1 (heat shock protein 90 beta family member 1)
- RBPJ (recombination signal binding protein for immunoglobulin kappa J region)
- ZCCHC7 (zinc finger CCHC-type containing 7)
- ZNF292 (zinc finger protein 292)
- FTH1 (ferritin heavy chain 1)
- C3 (complement C3)
- TPM4 (tropomyosin 4)
- P4HA1 (prolyl 4-hydroxylase subunit alpha 1)
- EEF2 (eukaryotic translation elongation factor 2)
- BTG1 (BTG anti-proliferation factor 1)
- KCNMA1 (potassium calcium-activated channel subfamily M alpha 1)
- AKAP12 (A-kinase anchoring protein 12)
- GRIN2A (glutamate ionotropic receptor NMDA type subunit 2A)
- MMP12 (matrix metallopeptidase 12)
- PDIA3 (protein disulfide isomerase family A member 3)
- IL1RAPL1 (interleukin 1 receptor accessory protein like 1)
- EGFR (epidermal growth factor receptor)
- EDIL3 (EGF like and discoidin domains 3)
- CLMP (CXADR like cell adhesion molecule)
- SPARC (secreted protein acidic and cysteine rich)
- FUT8 (fucosyltransferase 8)
- TAPBP (TAP binding protein)
- KMT2E (lysine methyltransferase 2E (inactive))
- UBE2E2 (ubiquitin conjugating enzyme E2 E2)
- PABPC1 (poly(A) binding protein cytoplasmic 1)
- SLC38A1 (solute carrier family 38 member 1)
- FNDC3B (fibronectin type III domain containing 3B)
- ARID1B (AT-rich interaction domain 1B)
- CD44 (CD44 molecule (IN blood group))
- HLA-B (major histocompatibility complex, class I, B)
- EFNA5 (ephrin A5)
- ADAM12 (ADAM metallopeptidase domain 12)
- IFITM3 (interferon induced transmembrane protein 3)
- FOXP1 (forkhead box P1)
- ERO1A (endoplasmic reticulum oxidoreductase 1 alpha)
- RPS23 (ribosomal protein S23)
- RPL5 (ribosomal protein L5)
- MARCKS (myristoylated alanine rich protein kinase C substrate)
- SUPT3H (SPT3 homolog, SAGA and STAGA complex component)
- FRMPD4 (FERM and PDZ domain containing 4)
- PFKFB4 (6-phosphofructo-2-kinase/fructose-2,6-biphosphatase 4)
- DIAPH2 (diaphanous related formin 2)
- RNF213 (ring finger protein 213)
- MAP3K5 (mitogen-activated protein kinase kinase kinase 5)
- GNAS (GNAS complex locus)
- ARFGAP3 (ARF GTPase activating protein 3)
- SCD (stearoyl-CoA desaturase)
- FTL (ferritin light chain)
- N4BP2L2 (NEDD4 binding protein 2 like 2)
- GLIS3 (GLIS family zinc finger 3)
- PKM (pyruvate kinase M1/2)
- AKT3 (AKT serine/threonine kinase 3)
- ASH1L (ASH1 like histone lysine methyltransferase)
- AFF3 (ALF transcription elongation factor 3)
- RBCK1 (RANBP2-type and C3HC4-type zinc finger containing 1)
- MAML2 (mastermind like transcriptional coactivator 2)
- ZBTB20 (zinc finger and BTB domain containing 20)
- CD99 (CD99 molecule (Xg blood group))
- CANX (calnexin)
- ZFAND3 (zinc finger AN1-type containing 3)
- KTN1 (kinectin 1)
- RPLP1 (ribosomal protein lateral stalk subunit P1)
- PRKRIP1 (PRKR interacting protein 1)
- PTBP3 (polypyrimidine tract binding protein 3)
- KDM5B (lysine demethylase 5B)
- PDE10A (phosphodiesterase 10A)
- CPPED1 (calcineurin like phosphoesterase domain containing 1)
- GOLGA4 (golgin A4)
- RPS8 (ribosomal protein S8)
- LRRFIP1 (LRR binding FLII interacting protein 1)
- BBX (BBX high mobility group box domain containing)
- ARF4 (ARF GTPase 4)
- SOX5 (SRY-box transcription factor 5)
- NRP1 (neuropilin 1)
- HMGA1 (high mobility group AT-hook 1)
- CDC27 (cell division cycle 27)
- ANKIB1 (ankyrin repeat and IBR domain containing 1)
- TPM1 (tropomyosin 1)
- PTEN (phosphatase and tensin homolog)
- HLA-A (major histocompatibility complex, class I, A)
- MAP4 (microtubule associated protein 4)
- ARPC2 (actin related protein 2/3 complex subunit 2)

Gene set: Lumateperone (tosylate)_SNU-423
Lumateperone (tosylate) perturbation in SNU-423 cell line (Tahoe Therapeutics)
